AZD1390_NCI-H1792
Homo sapiens, Harmonizome dataset Tahoe Therapeutics Tahoe 100M Perturbation Atlas

AZD1390 perturbation in NCI-H1792 cell line (Tahoe Therapeutics)

Set type: drug perturbation
Association: gene-drug perturbation associations by differential expression of gene following drug perturbation
Measurement: gene expression by RNA-seq

Increased expression (100):
VIM, GAPDH, CD44, GRB10, AKAP12, NDRG1, FN1, LRRFIP1, EGR1, ITPR1, PCBP2, ELL2, ABL2, LOX, ABTB2, SERPINE1, GPRC5A, TMSB10, KDM2A, ITGA2, FLNB, ESYT2, ERO1A, SLC6A6, ABCA1,
ANXA2, PTMA, GFPT2, ZEB2, PHLDA1, PPFIBP1, RAB7A, ENO1, SERPINE2, TANC2, IER3, EZR, ZMYND8, FAM13A, CA12, MARCKS, FTL, PABPC1, ADM, S100A10, MAP1B, P4HB, FTH1, LMAN1, ITGAV,
KMT2C, SYAP1, POTEF, MAP4K4, NAV2, KTN1, SMAD3, EMP1, OPTN, P4HA1, MCL1, FOSB, PKM, ZFP36L1, PDGFA, ECE1, FAM107B, LOXL2, FOS, SYT1, GOLGA4, PFKP, POLR2A, SPRED2, UBA6,
PODXL, DDIT3, PARP8, ITGB1, RIOK3, NFKB1, RPL35A, ARIH1, ATP13A3, TGM2, PYGL, MLPH, CLIC4, EEF2, NFKBIA, ARF4, ATP2B4, TNNC1, ACTN4, SPAG9, CCDC88A, RAB22A, TIMP1, PTPN14, NLRP1

Decreased expression (100):
SDK1 NRG1 PDE4D CDH13 GLCCI1 CXCL8 PTGS2 AGAP1 MTSS1 VRK2 DNER PID1 CACNA2D3 FAM20C SLC5A3 SIPA1L1 SP100 TFPI SRGAP1 ZNF804A CSGALNACT1 ANXA10 HMGA2 SUPT3H DPYD
NHS EFCAB13 CDK14 RBMS3 IFI44L TAS2R14 HIVEP2 FRMD4A KYNU TRPS1 APBB2 IGF1R MECOM GLIS3 COL12A1 NLK SAMD9 FBN1 MKLN1 EREG TFPI2 SOD2 GBE1 HSPA5 IFI44
CXCL5 IL1B GPC6 MAGI2 NCOA7 BCAS3 CYP1B1 PCNX4 AVIL NFE2L2 USP34 NPAS2 ATG7 LIMCH1 PRRX1 PITPNC1 ALDH1A3 MAPK8 PRELID2 MTHFD1L MBD5 RPS12 PAPPA NHSL1 FNDC3B
ANKRD17 UBE2E2 HERC4 PRH1 IGFBP3 ZC3H12C EFNA5 BRIP1 MIPOL1 COMMD10 TIPARP ZFAND3 STAT1 SLC4A7 R3HDM2 SH3RF3 FUT8 INTS6 AEBP2 DDX5 CTSC PTPRK HNRNPA2B1 KSR1 BMPR2
